Organism: Homo sapiens
Source: Harmonizome dataset LINCS L1000 CMAP Chemical Perturbation Consensus Signatures
Set type: small molecule perturbation
Association: gene-small molecule associations by differential expression of gene following small molecule perturbation
Measurement: gene expression by L1000 assay

Increased expression (3):
- CASP10 (caspase 10)
- APBB2 (amyloid beta precursor protein binding family B member 2)
- GSTZ1 (glutathione S-transferase zeta 1)

Decreased expression (2):
HSD17B11, TIAM1

Gene set: cyclopentanone-oxime
